Organism: Homo sapiens
Source: CM4AI KOLF21J CRISPRi Gene Perturbation Atlas, Harmonizome

Up-regulated genes (248):
A3GALT2, AANAT, ABCD2, ABHD11, ADAD2, ADAMDEC1, ADGRG1, ADH1A, ADRA1B, ADRB1, AGPAT5, AK1, AKNAD1, ALX3, ANKRD53, ANKRD63, ANO3, APOBEC1, APOH, APOL4, ARLN, AVP, BAIAP2L1, BAIAP3, BCAS1,
C13orf46, CALY, CAMK2A, CAMK2B, CATSPER3, CCDC187, CCDC27, CCL5, CCR3, CD79A, CDCP2, CDKL5, CFAP157, CFAP276, CFAP47, CHCT1, CHRDL2, CHRNA1, CHRNG, CHST5, CIMIP2A, CIMIP5, CLDN34, CLIC5, CMPK2,
CMTM2, CNTNAP3, CPLANE2, CRYBB3, CRYGN, CSRP3, CXCL1, CXCR6, CYBB, CYP2C18, CYP2D6, CYTH3, CYTL1, DCLK3, DDN, DNAH8, DPY19L1, DPYSL3, DUSP29, ELOA2, ERICH6B, ERVFRD-1, ERVV-1, ETV3L, EYA3,
EZH1, F8A2, FAM151A, FATE1, FBXW4, FCRLB, FPR1, FRMD1, GATA2, GDPD4, GFI1B, GINM1, GLYAT, GNRHR, GOLGA6B, GOLGA7, GPR18, GPR61, GPR62, GPR75, GRAMD2A, GSDMA, GSTA1, GUCY2F, GYPB,
H1-6, H2AC11, H3C13, HAO2, HLA-DPB1, HNF1B, HNF4A, HRH1, HS6ST1, IFI16, IKZF3, IL17B, INHBC, IP6K3, IRAG2, IRX6, ITGAM, KAT6A, KCNJ9, KISS1R, KL, KLK7, KREMEN1, KRT72, KRTAP2-3,
KY, LIPJ, LOC124906010, LONRF3, LRIT3, LRRC32, LRRTM2, MAEL, MAMLD1, MARCOL, MBD5, MET, MORN4, MR1, MRPL44, MRPL45, MUC22, MUCL3, MYO1G, NCKIPSD, NCR3LG1, NIM1K, NLRP7, NOCT, NPC1L1,
NPPA, NR1I3, NRGN, NUDCD1, NUPR1, OR10A2, OR10AG1, OR5A1, OR9A4, OXER1, PADI1, PCDHA3, PCDHGA10, PF4V1, PHOSPHO1, PIGZ, PKHD1L1, PKP1, PLA1A, PLCH2, PNPLA1, PPIP5K1, PPP1R42, PRAMEF20, PRKCH,
PRR15L, PRSS41, PSG3, PTGER4, PTH, PTK2, PTK6, PTMS, PTPRC, PVRIG, RGPD6, RHAG, RNF17, RNF227, ROPN1B, RXFP4, S100A2, S100Z, SBK3, SBNO2, SCGB1A1, SCN3B, SEMA6A, SERINC5, SHISA3,
SHISAL2A, SIGLEC15, SIX4, SLC17A6, SLC26A8, SLC37A2, SLC37A4, SLC38A12, SLC9C2, SORCS1, SOWAHA, SPAG6, SPATA22, SPATS1, SPMIP3, SPRR2F, SRMS, TBXT, TCAF2, TFAP2E, TMEM161B, TMEM200C, TMEM204, TNFSF4, TNIP3,
TOR1AIP2, TP53INP2, TP53TG5, TRAPPC3L, TSPAN8, TTC29, TVP23A, UBN1, UHRF1, USP54, VTCN1, WFDC8, XKR4, XPNPEP2, ZBTB21, ZG16B, ZNF154, ZNF346, ZNF436, ZNF726, ZNF98, ZSCAN16, ZWINT

Silenced gene: ARL16
